# CPC014 NPC 24H-stock1n-27488-10.0

Organism: Homo sapiens
Source: Enrichr library LINCS L1000 Chem Pert
Set type: genes differentially expressed after treatment with a drug or compound
Resource: https://clue.io/

Up-regulated or higher (116):
AASS ABI2 ADCYAP1 ANK1 AQP7 ASRGL1 ATRAID BDH2 C2CD3 CCL25 CDC42EP4 CDHR1 CFH CHD5 CLN3 COL4A3 COL4A6 CTF1 CTRB2 DICER1 DPM2 DTL DTNB EDA2R EIF3K
ERC2 ERLIN1 ESR1 ETV2 FAM131B FRZB GFI1 GPC1 GTF2F1 GYS1 HNF4G HSP90B1 HUS1 IGHM IL6ST JMJD7 KRT4 LAP3 LLPH LMO4 MAP2K7 MCM3 MVB12B NEU2 NPEPL1
NPHP4 NQO2 NR0B2 NUDT9 PHGDH PHKA1 PKLR PLSCR2 PLVAP PLXDC1 PLXNA1 PLXNB1 PODXL PPCDC PPP1R14B PRPH PRX PTK2B PTMA PTPRJ RBM15B REEP4 RFPL2 RFX1 RGS10
RGS5 RIMS2 RNASEH2A RNF167 RPA1 RPL18 RPL31 RREB1 RRP8 RTN3 SERPINB13 SERPINB3 SH3BP5 SIKE1 SLC22A1 SLC27A3 SLC29A1 SLC30A10 SLC3A2 SMC1A SNX13 SOD2 SOX11 SPINK2 SPN
SPPL2B SQLE SRC SRPK3 SSTR3 SYNGR3 TBC1D1 UBQLN2 VCAM1 WNT7A WSB2 XK ZNF329 ZNF586 ZWILCH ZWINT

Down-regulated or lower (55):
- ACKR4 (atypical chemokine receptor 4)
- AKT1 (AKT serine/threonine kinase 1)
- APOE (apolipoprotein E)
- ARTN (artemin)
- ATG2B (autophagy related 2B)
- ATP6V0A2 (ATPase H+ transporting V0 subunit a2)
- ATXN7L1 (ataxin 7 like 1)
- BHLHE40 (basic helix-loop-helix family member e40)
- BLCAP (BLCAP apoptosis inducing factor)
- BMP1 (bone morphogenetic protein 1)
- BNIP3L (BCL2 interacting protein 3 like)
- BTBD7 (BTB domain containing 7)
- C6orf62 (chromosome 6 open reading frame 62)
- CACNA1I (calcium voltage-gated channel subunit alpha1 I)
- CCL18 (C-C motif chemokine ligand 18)
- CCL8 (C-C motif chemokine ligand 8)
- CCN2 (cellular communication network factor 2)
- CCNA1 (cyclin A1)
- CHCHD7 (coiled-coil-helix-coiled-coil-helix domain containing 7)
- CHI3L1 (chitinase 3 like 1)
- CHKA (choline kinase alpha)
- CLSTN1 (calsyntenin 1)
- CNOT4 (CCR4-NOT transcription complex subunit 4)
- CNPY2 (canopy FGF signaling regulator 2)
- CNTLN (centlein)
- CRB1 (crumbs cell polarity complex component 1)
- DENR (density regulated re-initiation and release factor)
- DLGAP1 (DLG associated protein 1)
- EGFR (epidermal growth factor receptor)
- ELAVL1 (ELAV like RNA binding protein 1)
- ESRRA (estrogen related receptor alpha)
- FAM149B1 (family with sequence similarity 149 member B1)
- FBXL12 (F-box and leucine rich repeat protein 12)
- FBXO38 (F-box protein 38)
- FTSJ1 (FtsJ RNA 2'-O-methyltransferase 1)
- GABRA4 (gamma-aminobutyric acid type A receptor subunit alpha4)
- GAPDH (glyceraldehyde-3-phosphate dehydrogenase)
- GATA3 (GATA binding protein 3)
- GINS1 (GINS complex subunit 1)
- GNAI3 (G protein subunit alpha i3)
- HAX1 (HCLS1 associated protein X-1)
- IARS2 (isoleucyl-tRNA synthetase 2, mitochondrial)
- IKBKB (inhibitor of nuclear factor kappa B kinase subunit beta)
- KIFBP (kinesin family binding protein)
- KYAT3 (kynurenine aminotransferase 3)
- NTRK2 (neurotrophic receptor tyrosine kinase 2)
- P4HA2 (prolyl 4-hydroxylase subunit alpha 2)
- PIK3CA (phosphatidylinositol-4,5-bisphosphate 3-kinase catalytic subunit alpha)
- PNKP (polynucleotide kinase 3'-phosphatase)
- PRKACA (protein kinase cAMP-activated catalytic subunit alpha)
- RAB27A (RAB27A, member RAS oncogene family)
- RLBP1 (retinaldehyde binding protein 1)
- SLC25A16 (solute carrier family 25 member 16)
- ST6GALNAC2 (ST6 N-acetylgalactosaminide alpha-2,6-sialyltransferase 2)
- TJP1 (tight junction protein 1)
